Organism: Homo sapiens
Source: Enrichr library RNAseq Automatic GEO Signatures Human
Set type: genes differentially expressed between conditions of a GEO RNA-seq study

Up-regulated or higher (250):
ABCG1, ABHD17A, AC007325.4, ADCYAP1, ADGRB1, ADGRD1, ADM, AF011889.5, AFF2, AIFM1, AKAP9, ALDH1A2, ARHGAP19-SLIT1, ARHGAP22, ARHGAP36, ASB4, ATP11C, BAMBI, BCAS4, BCORL1, BEGAIN, BEX3, BRSK2, C1GALT1, C1orf115,
C1QTNF5, C5orf47, CA2, CA4, CACNG7, CAP2, CAPN6, CCDC141, CCDC160, CCDC85B, CD302, CD99L2, CDH12, CDKN1C, CDO1, CH17-296N19.1, CHCHD6, CHM, CLDN11, CLDN2, CNTNAP3, CNTNAP3B, COL26A1, COL4A5, COL4A6,
CTNNBIP1, CYYR1, DACH2, DCDC1, DCX, DIPK2A, DLK1, DLL3, DMD, DNAH10OS, DNAJC19P5, DUSP6, EFNB1, ELP4, ENTREP2, EOLA1, EOLA2, EPHA8, EPHB3, EPS8, ETV4, EYA4, FAM199X, FBLN1, FBN1,
FEZF1, FGF13, FGF8, FGFBP3, FGFR1, FGFR2, FHL1, FOLR1, FRMPD4, FRZB, FSTL1, FYB2, FZD2, GABRD, GAD1, GALNT10, GALNT12, GAREM1, GHRH, GNG11, GPC3, GPR149, GPR160, GPR176, GPR20,
GPR50, GREM1, GRM3, GRM8, GSC, GSG1, HDC, HS6ST2, HSPB1, HTR2C, HYAL1, IDS, IER3, IGSF1, IL17RD, IMMP1L, KAZALD1, KBTBD8, KCNK12, KLHDC8B, L3MBTL3, LDB2, LGI1, LINGO1, LPAR1,
LPIN2, LYNX1, MAGEH1, MAOA, MEGF11, MEST, METRNL, MGRN1, MID1, MMEL1, MMGT1, MMP24, MORC4, MOSPD2, MPC1, MSL3, MSX1, MTM1, MVD, MYL11, NAV3, NBPF26, NFE2L3, NFIC, NHS,
NLK, NOS2, NOTCH2, NRN1L, NTN4, NTNG1, OCRL, OFD1, OLIG1, OTX2, PABIR2, PAG1, PDK4, PDLIM7, PEG10, PFKM, PHF6, PHYHIP, PIGA, PKNOX2, PLAGL1, PLAU, PRDM16, PROCR, PROK2,
PRPS1, PRR16, PSMD10, PTPRT, RAB11FIP2, RAB24, RAB33A, RAP2A, RARRES2, RASSF3, RFTN1, RGS16, RGS9, RIPPLY3, RNF152, ROBO3, RP11-146B14.1, RP11-561C5.4, RP11-80H5.5, RP13-33H18.1, RPE65, RTN4RL1, SAT1, SCD5, SEZ6L2,
SHROOM2, SHTN1, SIAH3, SLC13A4, SLC15A1, SLC1A1, SLC25A14, SLC27A2, SLC39A12, SLC44A4, SLC4A5, SLC5A6, SLC9A6, SLIT2, SMARCA1, SMIM10L2A, SPON1, SPRY1, SSBP4, STAG2, STK39, SYNPO, TBC1D9, TBX4, TCEAL8,
TENM1, TESC, TJP3, TLE4, TLNRD1, TM4SF1, TM4SF18, TMEM108, TMEM163, TMEM185A, TNFRSF21, TRAPPC2, TRAPPC5, TRH, TSC22D3, TSPAN15, UQCRFS1P1, VASN, VSTM2L, XIAP, ZBTB45P1, ZDHHC9, ZFR2, ZNF280C, ZNF385B

Down-regulated or lower (250):
ABCB11, ADAM28, ADAMTS18, ADCY2, ADRB1, AHR, ALDH1A1, ALDH1A3, AMIGO2, ANKRD34B, ANOS1, ANXA1, APCDD1L, AQP5, ARHGAP24, ARL4A, ARNT2, ATP1B1, ATP6V1B1, BARD1, BCHE, BHLHE22, BHMT, BMERB1, BMPR1B,
BST1, C17orf107, C1orf105, CADM2, CBR1, CCKBR, CCL2, CDH20, CEMIP2, CFAP77, CHMP4C, CHST9, CLDN1, CLEC19A, CLN8, CLRN1, CLVS1, COL9A2, CPAMD8, CRABP1, CRB1, CRPPA, CRTAP, CRYAA, CRYAB,
CRYBB3, CTNNA2, CTNND2, CTXND1, CXXC4, CYP1B1, CYTIP, DAPL1, DBX2, DCBLD2, DCHS2, DGKB, DIPK1C, DKK1, DMRT3, DNAJC1, DNAJC22, DOC2B, DRC11, DRC4, DSC2, EDIL3, EFHD2, EFNB2, EPHA3,
ERICH5, FAM222A, FAR2P4, FGF9, FLVCR2, FOXE3, FOXP2, FRMPD1, GABRG3, GATM, GJA3, GPD1, GPM6A, GPR137B, GPRC5B, GRIA4, HDAC9, HDX, HMGA2, HMX1, HOMER2, HSD17B2, ID3, ID4, INPP5F,
JAM2, KCNB2, KCNJ13, KCNK2, KIAA1217, KLHL14, KMO, LAMP5, LGR4, LGR5, LHFPL6, LMCD1, LMO3, LRP4, MAB21L1, MAB21L2, MAN1A1, MEIS1, MITF, MOXD1, NAALAD2, NCALD, NCAM1, NCAM2, NECTIN3,
NEUROG2, NF1P10, NF1P8, NR2E1, NR2F1, NRIP1, NTRK2, OPRK1, OR7E28P, OTOGL, P2RX3, PAPPA2, PARD3B, PAX2, PCDH11X, PCDH15, PCDH17, PCDH9, PCDHA2, PFKFB3, PGM1, PGM5, PITX3, PKDCC, PLEKHG4B,
PLEKHH1, PLP1, PLSCR1, PMEL, POU3F2, POU4F2, PREX2, PRIMA1, PROX1, PRR35, PRSS35, PTPRZ1, PUDP, QPCT, RAD50, RASGEF1B, RASGRF2, RASSF2, RCAN2, RELN, RETREG1, RFX4, RHOBTB1, RLBP1, ROBO2,
RP11-157G21.2, RP11-359E7.3, RP11-507K12.1, RP11-96L14.7, S1PR1, SAMD11, SCUBE2, SEMA3A, SFRP2, SHISA2, SIPA1L2, SIX6, SLC2A1, SLC35G1, SLC3A2, SLC7A2, SLC7A8, SMAD9, SNCA, SOCS2, SORCS1, SOX3, SPATA8, SPHK1, SPOCK1,
ST8SIA1, SUCO, SUSD4, SYN3, SYNPR, SYT1, TBX2, TBX5, TCERG1L, THUMPD3, TIAM1, TMEFF2, TMEM144, TMEM169, TMOD1, TMSB15A, TOX, TYRP1, UNC13B, USP43, VAV3, VAX2, VCAM1, VEPH1, VSTM4,
VSX2, WNT7A, ZEB2, ZFP3, ZMAT4, ZNF229, ZNF248, ZNF253, ZNF354C, ZNF37A, ZNF440, ZNF441, ZNF454, ZNF491, ZNF501, ZNF506, ZNF528, ZNF536, ZNF542P, ZNF572, ZNF595, ZNF608, ZNF69, ZPLD1, ZXDA

Set: H9 Pax6 Ko Pax6D GSE128140 1
Study: GSE128140
